Gene set: LJP009 A375 24H-GSK-1059615-1.11
Species: Homo sapiens
Database: Enrichr library LINCS L1000 Chem Pert
Set type: genes differentially expressed after treatment with a drug or compound
Resource: https://clue.io/

Up-regulated or higher (44):
- FZD6 (frizzled class receptor 6)
- NR4A2 (nuclear receptor subfamily 4 group A member 2)
- PLAAT4 (phospholipase A and acyltransferase 4)
- CHI3L1 (chitinase 3 like 1)
- CIRBP (cold inducible RNA binding protein)
- STIMATE (STIM activating enhancer)
- PTGS1 (prostaglandin-endoperoxide synthase 1)
- APOL1 (apolipoprotein L1)
- CALCOCO1 (calcium binding and coiled-coil domain 1)
- OLFM1 (olfactomedin 1)
- PHIP (PHIP subunit of CUL4-Ring ligase complex)
- LIMCH1 (LIM and calponin homology domains 1)
- PRAF2 (PRA1 domain family member 2)
- SCD5 (stearoyl-CoA desaturase 5)
- LOX (lysyl oxidase)
- CLEC2B (C-type lectin domain family 2 member B)
- HLA-DOB (major histocompatibility complex, class II, DO beta)
- GYG2 (glycogenin 2)
- WDR45 (WD repeat domain 45)
- MXRA5 (matrix remodeling associated 5)
- TCTN1 (tectonic family member 1)
- SMARCA1 (SNF2 related chromatin remodeling ATPase 1)
- RRP12 (ribosomal RNA processing 12 homolog)
- MINDY1 (MINDY lysine 48 deubiquitinase 1)
- ETV1 (ETS variant transcription factor 1)
- OPHN1 (oligophrenin 1)
- NUPR1 (nuclear protein 1, transcriptional regulator)
- ST6GALNAC5 (ST6 N-acetylgalactosaminide alpha-2,6-sialyltransferase 5)
- IGF2BP3 (insulin like growth factor 2 mRNA binding protein 3)
- STS (steroid sulfatase)
- CRISP3 (cysteine rich secretory protein 3)
- TMEM45A (transmembrane protein 45A)
- IDS (iduronate 2-sulfatase)
- CXCL14 (C-X-C motif chemokine ligand 14)
- GOLGA8A (golgin A8 family member A)
- GSTT1 (glutathione S-transferase theta 1)
- CCNG2 (cyclin G2)
- LY96 (lymphocyte antigen 96)
- SHC1 (SHC adaptor protein 1)
- VPS51 (VPS51 subunit of GARP complex)
- TPP1 (tripeptidyl peptidase 1)
- TBX3 (T-box transcription factor 3)
- HDAC6 (histone deacetylase 6)
- MVP (major vault protein)

Down-regulated or lower (41):
- CDC20 (cell division cycle 20)
- SMCO4 (single-pass membrane protein with coiled-coil domains 4)
- VGLL4 (vestigial like family member 4)
- SLC12A2 (solute carrier family 12 member 2)
- ASNS (asparagine synthetase (glutamine-hydrolyzing))
- EBP (EBP cholestenol delta-isomerase)
- MT1M (metallothionein 1M)
- S100A8 (S100 calcium binding protein A8)
- MT1G (metallothionein 1G)
- UQCRFS1 (ubiquinol-cytochrome c reductase, Rieske iron-sulfur polypeptide 1)
- S100A10 (S100 calcium binding protein A10)
- S100A9 (S100 calcium binding protein A9)
- IARS1 (isoleucyl-tRNA synthetase 1)
- VBP1 (VHL binding protein 1)
- CLU (clusterin)
- MLLT11 (MLLT11 transcription factor 7 cofactor)
- PTGDS (prostaglandin D2 synthase)
- KRT5 (keratin 5)
- ADI1 (acireductone dioxygenase 1)
- DEFB1 (defensin beta 1)
- SLC2A5 (solute carrier family 2 member 5)
- TFF3 (trefoil factor 3)
- HSPD1 (heat shock protein family D (Hsp60) member 1)
- ANPEP (alanyl aminopeptidase, membrane)
- MTHFD2 (methylenetetrahydrofolate dehydrogenase (NADP+ dependent) 2, methenyltetrahydrofolate cyclohydrolase)
- MT1X (metallothionein 1X)
- AOC1 (amine oxidase copper containing 1)
- POP4 (POP4 ribonuclease P/MRP subunit)
- TACC1 (transforming acidic coiled-coil containing protein 1)
- CKS2 (CDC28 protein kinase regulatory subunit 2)
- EMX2 (empty spiracles homeobox 2)
- ZMYM2 (zinc finger MYM-type containing 2)
- ENPP2 (ectonucleotide pyrophosphatase/phosphodiesterase 2)
- TMEM176B (transmembrane protein 176B)
- MYBPC1 (myosin binding protein C1)
- MSMB (microseminoprotein beta)
- S100A2 (S100 calcium binding protein A2)
- PFKP (phosphofructokinase, platelet)
- PNP (purine nucleoside phosphorylase)
- FABP5 (fatty acid binding protein 5)
- HSPH1 (heat shock protein family H (Hsp110) member 1)
